Organism: Homo sapiens
Source: Harmonizome dataset LINCS L1000 CMAP Signatures of Differentially Expressed Genes for Small Molecules
Set type: small molecule perturbation
Association: gene-small molecule associations by differential expression of gene following small molecule perturbation
Measurement: gene expression by L1000 assay

Increased expression (143):
- 1060P11.3
- ABCB1 (ATP binding cassette subfamily B member 1)
- ABHD4 (abhydrolase domain containing 4, N-acyl phospholipase B)
- ABLIM1 (actin binding LIM protein 1)
- ADA2 (adenosine deaminase 2)
- ADAMTS5 (ADAM metallopeptidase with thrombospondin type 1 motif 5)
- ADGRG1 (adhesion G protein-coupled receptor G1)
- ADM (adrenomedullin)
- AKR1B10 (aldo-keto reductase family 1 member B10)
- AKR1C1 (aldo-keto reductase family 1 member C1)
- AKR1C2 (aldo-keto reductase family 1 member C2)
- AKR1C3 (aldo-keto reductase family 1 member C3)
- ALAS1 (5'-aminolevulinate synthase 1)
- AMPD3 (adenosine monophosphate deaminase 3)
- ASTN2 (astrotactin 2)
- ATF3 (activating transcription factor 3)
- BAG2 (BAG cochaperone 2)
- BAG3 (BAG cochaperone 3)
- BCAT1 (branched chain amino acid transaminase 1)
- BCL3 (BCL3 transcription coactivator)
- BHLHE41 (basic helix-loop-helix family member e41)
- BLVRB (biliverdin reductase B)
- C1S (complement C1s)
- CD55 (CD55 molecule (Cromer blood group))
- CDKN1A (cyclin dependent kinase inhibitor 1A)
- CGRRF1 (cell growth regulator with ring finger domain 1)
- CHI3L1 (chitinase 3 like 1)
- CHI3L2 (chitinase 3 like 2)
- CLGN (calmegin)
- CLU (clusterin)
- COL16A1 (collagen type XVI alpha 1 chain)
- CRABP2 (cellular retinoic acid binding protein 2)
- CTSB (cathepsin B)
- CTSL (cathepsin L)
- CXCL1 (C-X-C motif chemokine ligand 1)
- CXCL5 (C-X-C motif chemokine ligand 5)
- CXCL6 (C-X-C motif chemokine ligand 6)
- CXCL8 (C-X-C motif chemokine ligand 8)
- DDIT3 (DNA damage inducible transcript 3)
- DEFB1 (defensin beta 1)
- DHRS2 (dehydrogenase/reductase 2)
- DHRS7 (dehydrogenase/reductase 7)
- DUSP1 (dual specificity phosphatase 1)
- DYNC1H1 (dynein cytoplasmic 1 heavy chain 1)
- EPHX1 (epoxide hydrolase 1)
- ESR1 (estrogen receptor 1)
- FADS1 (fatty acid desaturase 1)
- FAS (Fas cell surface death receptor)
- FOLR1 (folate receptor alpha)
- FTH1 (ferritin heavy chain 1)
- FTL (ferritin light chain)
- G6PD (glucose-6-phosphate dehydrogenase)
- GABRE (gamma-aminobutyric acid type A receptor subunit epsilon)
- GARS1 (glycyl-tRNA synthetase 1)
- GCLC (glutamate-cysteine ligase catalytic subunit)
- GCLM (glutamate-cysteine ligase modifier subunit)
- GLRX (glutaredoxin)
- GPC1 (glypican 1)
- H2AC6 (H2A clustered histone 6)
- H2BC12 (H2B clustered histone 12)
- H2BC12L (H2B clustered histone 12 like)
- HEBP1 (heme binding protein 1)
- HMOX1 (heme oxygenase 1)
- HOXC10 (homeobox C10)
- HOXC6 (homeobox C6)
- HSPA13 (heat shock protein family A (Hsp70) member 13)
- HSPA1A (heat shock protein family A (Hsp70) member 1A)
- HSPA9 (heat shock protein family A (Hsp70) member 9)
- HSPB8 (heat shock protein family B (small) member 8)
- IGFBP6 (insulin like growth factor binding protein 6)
- IL6 (interleukin 6)
- ISLR (immunoglobulin superfamily containing leucine rich repeat)
- JMJD6 (jumonji domain containing 6, arginine demethylase and lysine hydroxylase)
- KEAP1 (kelch like ECH associated protein 1)
- KLK10 (kallikrein related peptidase 10)
- KLK6 (kallikrein related peptidase 6)
- LDLR (low density lipoprotein receptor)
- MAFG (MAF bZIP transcription factor G)
- MAP2K3 (mitogen-activated protein kinase kinase 3)
- MARCHF3 (membrane associated ring-CH-type finger 3)
- MAX (MYC associated transcriptional regulator X)
- MCUR1 (mitochondrial calcium uniporter regulator 1)
- ME1 (malic enzyme 1)
- MIR22HG (MIR22 host gene)
- MMP1 (matrix metallopeptidase 1)
- MYC (MYC proto-oncogene, bHLH transcription factor)
- NAMPT (nicotinamide phosphoribosyltransferase)
- NEAT1 (nuclear paraspeckle assembly transcript 1)
- NEFH (neurofilament heavy chain)
- NFKBIA (NFKB inhibitor alpha)
- NPR3 (natriuretic peptide receptor 3)
- NQO1 (NAD(P)H quinone dehydrogenase 1)
- NRCAM (neuronal cell adhesion molecule)
- P4HA2 (prolyl 4-hydroxylase subunit alpha 2)
- PDGFA (platelet derived growth factor subunit A)
- PDGFRL (platelet derived growth factor receptor like)
- PI3 (peptidase inhibitor 3)
- PIR (pirin)
- PITRM1 (pitrilysin metallopeptidase 1)
- PLA2G2A (phospholipase A2 group IIA)
- PLAGL1 (PLAG1 like zinc finger 1)
- PLIN2 (perilipin 2)
- PLIN3 (perilipin 3)
- PTX3 (pentraxin 3)
- RAB5IF (RAB5 interacting factor)
- S100A8 (S100 calcium binding protein A8)
- S100A9 (S100 calcium binding protein A9)
- SFN (stratifin)
- SFRP4 (secreted frizzled related protein 4)
- SLC30A1 (solute carrier family 30 member 1)
- SLC31A1 (solute carrier family 31 member 1)
- SLC38A1 (solute carrier family 38 member 1)
- SLC38A6 (solute carrier family 38 member 6)
- SLC48A1 (solute carrier family 48 member 1)
- SLC7A11 (solute carrier family 7 member 11)
- SLC7A8 (solute carrier family 7 member 8)
- SLPI (secretory leukocyte peptidase inhibitor)
- SMAD3 (SMAD family member 3)
- SOD2 (superoxide dismutase 2)
- SPOCK1 (SPARC (osteonectin), cwcv and kazal like domains proteoglycan 1)
- SPP1 (secreted phosphoprotein 1)
- SQSTM1 (sequestosome 1)
- SRGN (serglycin)
- STAM (signal transducing adaptor molecule)
- STAR (steroidogenic acute regulatory protein)
- STC2 (stanniocalcin 2)
- STEAP1 (STEAP family member 1)
- TBX3 (T-box transcription factor 3)
- TGFBR3 (transforming growth factor beta receptor 3)
- TKT (transketolase)
- TM4SF1 (transmembrane 4 L six family member 1)
- TNFAIP6 (TNF alpha induced protein 6)
- TNFRSF10B (TNF receptor superfamily member 10b)
- TNFRSF1A (TNF receptor superfamily member 1A)
- TRIM16 (tripartite motif containing 16)
- TSPAN7 (tetraspanin 7)
- TXNRD1 (thioredoxin reductase 1)
- UBR4 (ubiquitin protein ligase E3 component n-recognin 4)
- UCHL1 (ubiquitin C-terminal hydrolase L1)
- UGDH (UDP-glucose 6-dehydrogenase)
- VLDLR (very low density lipoprotein receptor)
- WT1 (WT1 transcription factor)
- ZFP36 (ZFP36 zinc finger CCCH-type)

Decreased expression (86):
ACOT7 ADGRG6 ANXA4 APOD AQP1 AREG ATP11B BAD CA2 CAMK2N1 CAPNS1 CARHSP1 CCDC85B CD24 CD74 CEMIP2 CETN2 CHRDL1 CIRBP CRYBG1 CST3 CTSH CXCL14 DHFR DKK1
EFEMP1 EID1 EPHA3 ERBB3 F12 FABP7 FARP1 FEZ1 FHL1 FIBP FST FXYD2 FXYD3 GPM6A HEY1 HLA-DPA1 HLA-DPB1 HLA-DQA1 HLA-DQB1 HLA-DRA HPGD IFITM3 IGFBP2 IGFBP7 IGHM
IRS2 KRT18 LEPR LUM LYZ MAGEA3 MAGEA6 METRN MTCL1 MYH10 NRN1 NUSAP1 PCDH9 PDZK1 PLEKHJ1 PLS1 POLR2I PRDX2 PTP4A3 RBM3 RGS5 RNF128 SLC1A1 SLC27A3 SLC37A4
SOX11 SOX2 ST3GAL5 SV2A TBCB TGFA TIMP3 TNIK TPM1 TRMT5 VCAN

Gene set: BRD-A56020723_CA-074-Me_A375_24.0_h_10.0_um
